IFNG-HS578T
Homo sapiens, Enrichr library LINCS L1000 Ligand Perturbations

Set type: genes differentially expressed after treatment with a ligand
Resource: https://clue.io/

Up-regulated or higher (138):
RCAN1 IFI44 HLA-DMA CSRP1 HLA-E SERPING1 EIF2AK2 NAMPT IFIT1 IDO1 C1S PSMB8 PMAIP1 IFI44L IFITM2 APOL3 IFIH1 SP110 GBP1 STAT1 ADAR GSN CBR3 IFI35 ZFP36
PEX11A HLA-DRA DFFB NELL2 SOD2 ICAM1 CXCL11 PPP2R5E ISG20 PRF1 GCH1 IFITM1 GOLM1 LAP3 GBP2 DRAM1 TRIB1 CCL5 STC1 HERC5 MAP3K5 RBCK1 IFI27 GMPR PLSCR1
IL32 NEFH GZMB RIGI HSPB8 TFF3 RFX5 CEBPD HLA-C TAP1 BTN3A3 PSME1 TARP IL15RA HTATIP2 WASHC4 ITK OAS2 PLPP3 LXN RARRES1 HLA-DQB1 PPP3CA HCP5 SULF1
HLA-G RALB IGFBP5 CASP7 MX1 FBLN5 DDX60 MAN1A1 DUSP6 SPOCK1 GZMA SIRPA IFIT3 RSAD2 SPEN CXCL9 IRF1 CNDP2 NNMT AEBP1 LGALS3BP IL6 ARG2 PSME2 GLUL
WARS1 CXCL10 IFI6 UBE2L6 HEBP1 IFI16 AIM2 HLA-F VPS28 BST2 STEAP1 PAPSS2 FGL2 GOLGA8A OAS1 PTGS2 PSMB9 FAS GSAP AFF1 TRIM22 CCL8 IRF9 IFIT5 PLAAT4
GREB1 TBC1D4 FBP1 ISG15 GALNT3 NMI OPTN PARP12 HLA-DPA1 GADD45B HSPH1 OAS3 PDGFRL

Down-regulated or lower (156):
KRT5, NXN, PECR, IMPA2, CXCL14, RGS2, COL4A5, TPSAB1, BHLHE40, AKR1C1, KRT16, CXCL8, AQP3, ID2, MGLL, FOXD1, S100A7, CAV1, NDRG2, CD24, RBM3, TUBA4A, CRK, GPX2, SLC16A3,
COL2A1, HMG20B, CXCL12, LTBP3, CX3CR1, MMP10, ZFP36L2, BIK, FBXO3, SF3B4, PFN2, MICALL1, DNAJC12, GPRC5C, SNAI2, SDC1, PLIN1, IFRD2, ALDH2, PRELP, SFN, VGLL4, SLC25A36, YTHDF1, KRT14,
COL4A6, RBPMS, MCAM, VTCN1, ARSL, RPS5, TPM4, PLTP, UPK1B, KCNMA1, SKP1, HLTF, PPP1R3C, NETO2, S100A12, TPSB2, RNF167, MAGT1, ALDH3A1, TCN1, SLC15A2, OLFML2B, ECM1, RELN, PLBD1,
PLAC8, SERPINB5, OLFML2A, ZNF91, PADI2, ID3, FABP4, LTF, GADD45A, PSMD10, POLR2E, TRIM29, VPS72, RSL1D1, INAVA, TM4SF4, EZR, S100A8, GABRP, ADORA2B, CARD10, POLE3, PRSS23, TTC3, NCK1,
AKR1C2, TOB1, KRT4, RPL37A, EFNB2, HSPG2, YWHAE, GGH, TFAP2B, CD36, STK26, S100A9, NIBAN1, CORO1A, SERPINB2, BIN1, EGFR, IL1RN, PECAM1, SLC29A1, AKR1B10, PDLIM1, ACKR3, S100A2, SMAD1,
PLXNB2, GUCY1A1, ELK3, ADGRG6, ITGA6, LAGE3, AHNAK2, MNT, TNC, DDIT4, RDX, FAM13A, HMOX1, MEST, ATP1B1, STAB1, CUX1, AQP1, CEACAM6, ID1, FGFBP1, FSCN1, CD93, KRT17, CCND1,
ATG3, DKK1, UBQLN2, EIF2S3, PLVAP, RUVBL1
